BRD-K24515980_QL-XI-92_HCC515_24_h_3.33_um
Homo sapiens, Harmonizome dataset LINCS L1000 CMAP Signatures of Differentially Expressed Genes for Small Molecules

Set type: small molecule perturbation
Association: gene-small molecule associations by differential expression of gene following small molecule perturbation
Measurement: gene expression by L1000 assay

Increased expression (51):
- SYNJ2 (synaptojanin 2)
- CD55 (CD55 molecule (Cromer blood group))
- PERP (p53 apoptosis effector related to PMP22)
- PHLDA1 (pleckstrin homology like domain family A member 1)
- ATP2B1 (ATPase plasma membrane Ca2+ transporting 1)
- MAP7 (microtubule associated protein 7)
- LAMC2 (laminin subunit gamma 2)
- ETNPPL (ethanolamine-phosphate phospho-lyase)
- TNC (tenascin C)
- KLK6 (kallikrein related peptidase 6)
- ITPR3 (inositol 1,4,5-trisphosphate receptor type 3)
- SLC20A1 (solute carrier family 20 member 1)
- GHR (growth hormone receptor)
- UGT2B15 (UDP glucuronosyltransferase family 2 member B15)
- NR4A2 (nuclear receptor subfamily 4 group A member 2)
- SYNM (synemin)
- 1060P11.3
- TSPAN8 (tetraspanin 8)
- GPRC5A (G protein-coupled receptor class C group 5 member A)
- COTL1 (coactosin like F-actin binding protein 1)
- MMP12 (matrix metallopeptidase 12)
- KLF4 (KLF transcription factor 4)
- ZMYND8 (zinc finger MYND-type containing 8)
- SPON1 (spondin 1)
- STEAP1 (STEAP family member 1)
- MYH11 (myosin heavy chain 11)
- FOSL1 (FOS like 1, AP-1 transcription factor subunit)
- IL13RA2 (interleukin 13 receptor subunit alpha 2)
- SIK1 (salt inducible kinase 1)
- FOSB (FosB proto-oncogene, AP-1 transcription factor subunit)
- E2F2 (E2F transcription factor 2)
- DUSP1 (dual specificity phosphatase 1)
- NPAS2 (neuronal PAS domain protein 2)
- SLC39A8 (solute carrier family 39 member 8)
- CCN2 (cellular communication network factor 2)
- HSPB8 (heat shock protein family B (small) member 8)
- GRB10 (growth factor receptor bound protein 10)
- SPP1 (secreted phosphoprotein 1)
- SLC38A1 (solute carrier family 38 member 1)
- TMEM158 (transmembrane protein 158)
- NNMT (nicotinamide N-methyltransferase)
- TM4SF1 (transmembrane 4 L six family member 1)
- DSP (desmoplakin)
- TPD52 (tumor protein D52)
- CDH1 (cadherin 1)
- PALLD (palladin, cytoskeletal associated protein)
- LRRFIP1 (LRR binding FLII interacting protein 1)
- F2RL1 (F2R like trypsin receptor 1)
- MCUR1 (mitochondrial calcium uniporter regulator 1)
- MIR22HG (MIR22 host gene)
- CXCL8 (C-X-C motif chemokine ligand 8)

Decreased expression (33):
SLC1A3, NCAM1, FGG, CFB, NES, RGS5, NMU, TCF4, PEG10, RPS5, H4C3, KCNJ2, LTF, PTN, SPARC, TIMP1, FLRT3, SOX11, KRT15, GABRP, OLFM4, GTSE1, WDR7, MSMB, MATN2,
PFN2, TNFSF10, CCND2, CXCL10, GATM, ERAP2, LYZ, KRT5
